# CPC015 SKB 24H-hydrastine (1r, 9s)-10.0

Organism: Homo sapiens
Source: Enrichr library LINCS L1000 Chem Pert
Set type: genes differentially expressed after treatment with a drug or compound
Resource: https://clue.io/

Up-regulated or higher (63):
- ABHD6 (abhydrolase domain containing 6, acylglycerol lipase)
- ACO2 (aconitase 2)
- ADAM28 (ADAM metallopeptidase domain 28)
- ALDH4A1 (aldehyde dehydrogenase 4 family member A1)
- ANAPC5 (anaphase promoting complex subunit 5)
- AP2B1 (adaptor related protein complex 2 subunit beta 1)
- APMAP (adipocyte plasma membrane associated protein)
- APOC4 (apolipoprotein C4)
- ATN1 (atrophin 1)
- ATXN10 (ataxin 10)
- BAX (BCL2 associated X, apoptosis regulator)
- BCKDK (branched chain keto acid dehydrogenase kinase)
- BIRC5 (baculoviral IAP repeat containing 5)
- BRCA2 (BRCA2 DNA repair associated)
- C5orf15 (chromosome 5 open reading frame 15)
- CACNB2 (calcium voltage-gated channel auxiliary subunit beta 2)
- CALCRL (calcitonin receptor like receptor)
- CD68 (CD68 molecule)
- CDC14B (cell division cycle 14B)
- CEP57 (centrosomal protein 57)
- CEP97 (centrosomal protein 97)
- CLCNKB (chloride voltage-gated channel Kb)
- COCH (cochlin)
- COPS7B (COP9 signalosome subunit 7B)
- COPS8 (COP9 signalosome subunit 8)
- CYB561 (cytochrome b561)
- DIAPH1 (diaphanous related formin 1)
- DOCK9 (dedicator of cytokinesis 9)
- DYRK2 (dual specificity tyrosine phosphorylation regulated kinase 2)
- ENPP1 (ectonucleotide pyrophosphatase/phosphodiesterase 1)
- ESR1 (estrogen receptor 1)
- FEZ2 (fasciculation and elongation protein zeta 2)
- FKBP1A (FKBP prolyl isomerase 1A)
- FZD1 (frizzled class receptor 1)
- GNB5 (G protein subunit beta 5)
- HLA-DRA (major histocompatibility complex, class II, DR alpha)
- HTR3A (5-hydroxytryptamine receptor 3A)
- IGF1R (insulin like growth factor 1 receptor)
- IL27RA (interleukin 27 receptor subunit alpha)
- IPO7 (importin 7)
- IRF5 (interferon regulatory factor 5)
- IVD (isovaleryl-CoA dehydrogenase)
- KAZN (kazrin, periplakin interacting protein)
- KCNK5 (potassium two pore domain channel subfamily K member 5)
- KLF3-AS1 (KLF3 antisense RNA 1)
- LHCGR (luteinizing hormone/choriogonadotropin receptor)
- LMX1B (LIM homeobox transcription factor 1 beta)
- MBNL2 (muscleblind like splicing regulator 2)
- MYLK (myosin light chain kinase)
- NFKBIB (NFKB inhibitor beta)
- NPM1 (nucleophosmin 1)
- NRG1 (neuregulin 1)
- OXA1L (OXA1L mitochondrial inner membrane insertase)
- PRKCI (protein kinase C iota)
- RETSAT (retinol saturase)
- TCF12 (transcription factor 12)
- TM4SF1 (transmembrane 4 L six family member 1)
- TMEM230 (transmembrane protein 230)
- VIPAS39 (VPS33B interacting protein, apical-basolateral polarity regulator, spe-39 homolog)
- YRDC (yrdC N6-threonylcarbamoyltransferase domain containing)
- ZNF148 (zinc finger protein 148)
- ZNF821 (zinc finger protein 821)
- ZNF83 (zinc finger protein 83)

Down-regulated or lower (77):
DYRK1B, ANK1, CACNB1, HESX1, DNAJC22, TLR4, DHX29, DLG3, KANSL1L, NUP133, AKAP8L, DUSP22, REEP4, DTNA, SLC25A13, ADAMTS13, PCCB, CD53, CHRNA3, BLVRB, CPNE6, APOE, IFI44L, GRIN1, PSME2,
IFT122, HDGFL3, NUP188, CNOT4, HLA-DMA, NSG1, CD320, ZNRF4, CLCC1, FGF5, RREB1, ASAP3, ASPH, NFATC4, ATG3, RBCK1, CRB1, ASMT, TESK1, NPEPL1, CPS1-IT1, ZP2, P2RY14, CCP110, ACO2,
ALDOB, CSF2RA, SHB, SCCPDH, UBE3B, RNASEH2A, CORO1A, SOX11, ADAM17, BLOC1S1, CEP164, C1QL1, ZNF839, PGAM1, H4C4, CDH2, CD55, PKLR, EPS8L2, NRSN2, BACE1, DOCK6, ACAA2, BRD4, CRTC3,
HAVCR1, NR0B2
